Organism: Homo sapiens
Source: Enrichr library LINCS L1000 Chem Pert
Set type: genes differentially expressed after treatment with a drug or compound
Resource: https://clue.io/

Up-regulated or higher (107):
VPS28, ADO, AARS1, SH3BP5, TBX2, SNHG32, LCP1, MATN2, RAB11FIP1, SEL1L3, PSAT1, PCK2, IGF2R, STK38L, CRYAB, ZIC1, PEA15, ADGRG6, ATF4, GFPT1, IFI27, TNFSF4, RNASET2, JAG1, TRIB3,
PLAAT3, SCYL3, NGRN, WARS1, GARS1, NIBAN1, CSRP1, TNFRSF10B, PIP5K1B, TUBB6, APOD, ABHD4, DNAJB2, CEBPG, FGF1, GDF15, SQSTM1, ASNS, EIF4EBP1, ICAM1, YARS1, EPB41L3, MFAP5, LARP6, PMAIP1,
GULP1, CHAC1, LTF, MBP, ARHGEF2, NEFL, FAXDC2, TICAM1, SLC1A4, MSX1, PYCR1, KLHL21, ATF3, FYN, TPD52L1, MME, PERP, CBS, MOCOS, TCEA1, CARS1, JCHAIN, ANXA1, PHGDH, GUSBP3,
GABARAPL1, SLC7A11, MFAP4, IGHM, MTHFD2, XBP1, NUPR1, CFD, RGS5, UPP1, GLRX, SLC7A1, XPOT, TMEM47, GADD45A, ADGRG2, PROM1, SPINK2, HDAC9, TNFSF10, MAP1B, DKK1, CTH, IFRD1, ASS1,
HERPUD1, ATP1B1, TARS1, ANXA3, ITM2A, IGKV1-5, TXNRD1

Down-regulated or lower (88):
ALDOC, ARL6IP1, ASPM, CA12, CCNA2, CCNF, CENPA, CENPF, CEP55, CHST15, CKS2, COL1A1, COL1A2, COL3A1, COL6A3, CRYBG1, CSGALNACT1, DHRS2, DLGAP5, EBP, EFEMP1, EIF4E, EMP2, ENC1, ETV1,
FGFR3, FZD7, GATA3, H1-2, H2BC12, H2BC12L, H2BC5, HES1, HMMR, HP, HSPB1, IDI1, IGFBP5, INSIG1, IVNS1ABP, KIF20A, MAD2L1, MAGEA3, MKI67, MMD, MSMO1, NEK2, NNMT, NPTX2, NPY,
NUSAP1, OIP5, PBK, PCLAF, PDE2A, PDGFC, PITPNC1, PLIN2, PLK1, POSTN, PTGES, PTTG1, RPA3, RPS11, S100A8, SATB1, SCD, SERPINA1, SLC26A2, SLC2A3, SMAD3, SOX4, SPARC, TBX3, TEX10,
TFPI, TGFBI, TIPARP, TMT1A, TNC, TOP2A, TRIB2, TSPAN4, TUBA4A, UBE2S, UGCG, UPK1B, VCAN

Gene list: LJP006 HME1 24H-sorafenib-3.33
